Organism: Homo sapiens
Source: Enrichr library LINCS L1000 Chem Pert
Set type: genes differentially expressed after treatment with a drug or compound
Resource: https://clue.io/

Up-regulated or higher (67):
- TKT (transketolase)
- MAGEA3 (MAGE family member A3)
- CD81 (CD81 molecule)
- LPL (lipoprotein lipase)
- TMEM47 (transmembrane protein 47)
- S100A2 (S100 calcium binding protein A2)
- KDM5D (lysine demethylase 5D)
- TUSC3 (tumor suppressor candidate 3)
- FSCN1 (fascin actin-bundling protein 1)
- ABCC3 (ATP binding cassette subfamily C member 3)
- PSMB3 (proteasome 20S subunit beta 3)
- CD59 (CD59 molecule (CD59 blood group))
- BACE2 (beta-secretase 2)
- DBN1 (drebrin 1)
- RPS11 (ribosomal protein S11)
- CEACAM6 (CEA cell adhesion molecule 6)
- DHCR24 (24-dehydrocholesterol reductase)
- LOC100272216
- TNNT1 (troponin T1, slow skeletal type)
- CARMIL1 (capping protein regulator and myosin 1 linker 1)
- S100A9 (S100 calcium binding protein A9)
- VAT1 (vesicle amine transport 1)
- FBN2 (fibrillin 2)
- ACAT2 (acetyl-CoA acetyltransferase 2)
- MSRA (methionine sulfoxide reductase A)
- ABHD2 (abhydrolase domain containing 2, acylglycerol lipase)
- TMBIM4 (transmembrane BAX inhibitor motif containing 4)
- PRDX2 (peroxiredoxin 2)
- CLDN10 (claudin 10)
- GADD45A (growth arrest and DNA damage inducible alpha)
- SUCLG2 (succinate-CoA ligase GDP-forming subunit beta)
- SORD (sorbitol dehydrogenase)
- PTP4A2 (protein tyrosine phosphatase 4A2)
- HMGB3 (high mobility group box 3)
- SCD (stearoyl-CoA desaturase)
- EGFR (epidermal growth factor receptor)
- ENOSF1 (enolase superfamily member 1)
- DDX3Y (DEAD-box helicase 3 Y-linked)
- SEC61G (SEC61 translocon subunit gamma)
- BEX1 (brain expressed X-linked 1)
- GHITM (growth hormone inducible transmembrane protein)
- ACLY (ATP citrate lyase)
- PSPH (phosphoserine phosphatase)
- EMX2 (empty spiracles homeobox 2)
- TSPAN7 (tetraspanin 7)
- MAOA (monoamine oxidase A)
- HOOK2 (hook microtubule tethering protein 2)
- CXCL8 (C-X-C motif chemokine ligand 8)
- DHCR7 (7-dehydrocholesterol reductase)
- RPS4Y1 (ribosomal protein S4 Y-linked 1)
- GNG12 (G protein subunit gamma 12)
- SST (somatostatin)
- FADS1 (fatty acid desaturase 1)
- IGFBP2 (insulin like growth factor binding protein 2)
- EDEM1 (ER degradation enhancing alpha-mannosidase like protein 1)
- NPTX2 (neuronal pentraxin 2)
- PFKM (phosphofructokinase, muscle)
- FOLR1 (folate receptor alpha)
- ME1 (malic enzyme 1)
- CXCL14 (C-X-C motif chemokine ligand 14)
- CHN1 (chimerin 1)
- TMEM14B (transmembrane protein 14B)
- CLIC1 (CLIC family member 1)
- EIF1AY (eukaryotic translation initiation factor 1A Y-linked)
- PRAME (PRAME nuclear receptor transcriptional regulator)
- ENO1 (enolase 1)
- DHDDS (dehydrodolichyl diphosphate synthase subunit)

Down-regulated or lower (76):
ACBD3, ALDH1A1, ARHGAP12, AURKA, BAMBI, BCL2, CALML5, CCN2, CCNE2, CDC25A, CDCA4, CDKN1B, CDKN2AIP, CEBPA, CEMIP2, DHTKD1, DNAJB1, EFNA1, EIF1AX, GABRP, GATA3, GEM, GSPT2, GTF2E1, HES1,
ID2, ID3, IGL, ISG20L2, JADE2, JCHAIN, JMJD6, KANK1, KLHL9, MAFF, MBNL2, MCM10, MED13, MED17, MTSS1, MYB, NEDD9, NFIL3, NFKBIA, NRIP1, PDGFRA, PHF20, PMAIP1, PRPF4, PRR15L,
RGS16, RPP38, RRS1, RYBP, SATB1, SCGB2A2, SEPHS1, SERPINE1, SLC19A2, SLC38A1, SMAD7, SOX4, SOX9, SPP1, SUV39H1, TFAP2C, TLE4, TRPS1, USP1, WASHC4, WEE1, XIST, YTHDF1, ZEB1, ZFP36L2,
ZNF217

Gene set: LJP005 MCF7 3H-AS-601245-10
